# NAA25

Organism: Homo sapiens
Source: CM4AI KOLF21J CRISPRi Gene Perturbation Atlas, Harmonizome

Up-regulated genes (51):
- ACKR3 (atypical chemokine receptor 3)
- ACRV1 (acrosomal vesicle protein 1)
- AFG3L2 (AFG3 like matrix AAA peptidase subunit 2)
- AGBL2 (AGBL carboxypeptidase 2)
- ARL15 (ARF like GTPase 15)
- BBS12 (Bardet-Biedl syndrome 12)
- C3orf18 (chromosome 3 open reading frame 18)
- CCDC63 (coiled-coil domain containing 63)
- CHD6 (chromodomain helicase DNA binding protein 6)
- CLTRN (collectrin, amino acid transport regulator)
- COX7A1 (cytochrome c oxidase subunit 7A1)
- COX8A (cytochrome c oxidase subunit 8A)
- CYP2B6 (cytochrome P450 family 2 subfamily B member 6)
- DIS3L2 (DIS3 like 3'-5' exoribonuclease 2)
- DNAJC30 (DnaJ heat shock protein family (Hsp40) member C30)
- EHD2 (EH domain containing 2)
- ERC1 (ELKS/RAB6-interacting/CAST family member 1)
- FAM167B (family with sequence similarity 167 member B)
- FBXO46 (F-box protein 46)
- FOXO4 (forkhead box O4)
- GNG3 (G protein subunit gamma 3)
- GOLGA6L10 (golgin A6 family like 10)
- IGF2BP2 (insulin like growth factor 2 mRNA binding protein 2)
- MFSD2B (MFSD2 lysolipid transporter B, sphingolipid)
- NHLRC1 (NHL repeat containing E3 ubiquitin protein ligase 1)
- NRG4 (neuregulin 4)
- NT5C3A (5'-nucleotidase, cytosolic IIIA)
- PIWIL2 (piwi like RNA-mediated gene silencing 2)
- PKIG (cAMP-dependent protein kinase inhibitor gamma)
- PPP1R3D (protein phosphatase 1 regulatory subunit 3D)
- PROM2 (prominin 2)
- RAB43 (RAB43, member RAS oncogene family)
- RBM44 (RNA binding motif protein 44)
- SERTAD1 (SERTA domain containing 1)
- SIRT2 (sirtuin 2)
- SPINK1 (serine peptidase inhibitor Kazal type 1)
- SYBU (syntabulin)
- SYT4 (synaptotagmin 4)
- TGM6 (transglutaminase 6)
- THAP7 (THAP domain containing 7)
- TM4SF18 (transmembrane 4 L six family member 18)
- TMEM150A (transmembrane protein 150A)
- TMEM37 (transmembrane protein 37)
- TMSB15B (thymosin beta 15B)
- TRAF4 (TNF receptor associated factor 4)
- TRMT2A (tRNA methyltransferase 2A)
- WDR59 (WD repeat domain 59)
- XK (X-linked Kx blood group antigen, Kell and VPS13A binding protein)
- YAP1 (Yes1 associated transcriptional regulator)
- ZIM3 (zinc finger imprinted 3)
- ZNF507 (zinc finger protein 507)
